Gene list: CPC014 PC3 24H-hy-10518-10.0
Species: Homo sapiens
Database: Enrichr library LINCS L1000 Chem Pert
Set type: genes differentially expressed after treatment with a drug or compound
Resource: https://clue.io/

Up-regulated or higher (26):
ABCA4, AKR1C1, ALDH9A1, ALDOA, APOE, ARID1A, ATP5PD, BCL6, BEX4, CCND2, CLEC1B, COLGALT2, DCAF11, DTNA, ERG28, GPR65, GRN, HAVCR1, HTR5A, IL27RA, KLK3, LHFPL6, NEU2, SHC1, TCP11L1,
USP22

Down-regulated or lower (20):
APOC4, ASGR2, BRCA2, CALCRL, CASK, CCNB2, CETN3, CMA1, DECR2, ERBB2, GATA3, KAZN, KLHL35, KYAT3, LHPP, MAN2B1, NRIP1, OXCT1, RFC2, STAT5B
